Gene set: CPC006 HEPG2 6H-bjm-ctd2-9-10.0
Species: Homo sapiens
Database: Enrichr library LINCS L1000 Chem Pert
Set type: genes differentially expressed after treatment with a drug or compound
Resource: https://clue.io/

Up-regulated or higher (45):
- HAVCR1 (hepatitis A virus cellular receptor 1)
- CCR9 (C-C motif chemokine receptor 9)
- CPD (carboxypeptidase D)
- CACNG5 (calcium voltage-gated channel auxiliary subunit gamma 5)
- ASRGL1 (asparaginase and isoaspartyl peptidase 1)
- CD164 (CD164 molecule)
- DTNA (dystrobrevin alpha)
- INF2 (inverted formin 2)
- DKK3 (dickkopf Wnt signaling pathway inhibitor 3)
- ACO2 (aconitase 2)
- SLC5A6 (solute carrier family 5 member 6)
- CARMIL1 (capping protein regulator and myosin 1 linker 1)
- ZNF132 (zinc finger protein 132)
- HTR5A (5-hydroxytryptamine receptor 5A)
- ADH5 (alcohol dehydrogenase 5 (class III), chi polypeptide)
- APOE (apolipoprotein E)
- DYRK2 (dual specificity tyrosine phosphorylation regulated kinase 2)
- ATP2B1 (ATPase plasma membrane Ca2+ transporting 1)
- AQP1 (aquaporin 1 (Colton blood group))
- GPR22 (G protein-coupled receptor 22)
- PAX4 (paired box 4)
- CHD8 (chromodomain helicase DNA binding protein 8)
- CREB1 (cAMP responsive element binding protein 1)
- ADGRE5 (adhesion G protein-coupled receptor E5)
- CEP76 (centrosomal protein 76)
- COL10A1 (collagen type X alpha 1 chain)
- IL16 (interleukin 16)
- ENPP1 (ectonucleotide pyrophosphatase/phosphodiesterase 1)
- CDC14B (cell division cycle 14B)
- AKAP13 (A-kinase anchoring protein 13)
- LAP3 (leucine aminopeptidase 3)
- TBC1D1 (TBC1 domain family member 1)
- LMO4 (LIM domain only 4)
- BCLAF1 (BCL2 associated transcription factor 1)
- DICER1 (dicer 1, ribonuclease III)
- AASS (aminoadipate-semialdehyde synthase)
- COCH (cochlin)
- DYRK1B (dual specificity tyrosine phosphorylation regulated kinase 1B)
- PLCE1 (phospholipase C epsilon 1)
- KIF5C (kinesin family member 5C)
- SH3BP5 (SH3 domain binding protein 5)
- UTP14A (UTP14A small subunit processome component)
- ARL6IP1 (ARL6 interacting reticulophagy regulator 1)
- COIL (coilin)
- HEMK1 (HemK methyltransferase 1, mitochondrial release factors N(5)-glutamine)

Down-regulated or lower (43):
- CHST3 (carbohydrate sulfotransferase 3)
- RFX5 (regulatory factor X5)
- STAT5B (signal transducer and activator of transcription 5B)
- HADHB (hydroxyacyl-CoA dehydrogenase trifunctional multienzyme complex subunit beta)
- GINS3 (GINS complex subunit 3)
- ASGR2 (asialoglycoprotein receptor 2)
- TNFRSF21 (TNF receptor superfamily member 21)
- ALDH6A1 (aldehyde dehydrogenase 6 family member A1)
- WSB1 (WD repeat and SOCS box containing 1)
- LAIR1 (leukocyte associated immunoglobulin like receptor 1)
- TRAM2 (translocation associated membrane protein 2)
- PFKL (phosphofructokinase, liver type)
- KLHL21 (kelch like family member 21)
- KYAT3 (kynurenine aminotransferase 3)
- GRB10 (growth factor receptor bound protein 10)
- CCP110 (centriolar coiled-coil protein 110)
- BRCA2 (BRCA2 DNA repair associated)
- LMF2 (lipase maturation factor 2)
- ECEL1 (endothelin converting enzyme like 1)
- RBKS (ribokinase)
- IDH2 (isocitrate dehydrogenase (NADP(+)) 2)
- ADD3 (adducin 3)
- GRAMD1C (GRAM domain containing 1C)
- PLSCR1 (phospholipid scramblase 1)
- HOXD10 (homeobox D10)
- APOC4 (apolipoprotein C4)
- ISL1 (ISL LIM homeobox 1)
- TOP2A (DNA topoisomerase II alpha)
- CDK10 (cyclin dependent kinase 10)
- COPZ1 (coat protein complex I subunit zeta 1)
- VAT1 (vesicle amine transport 1)
- CTSD (cathepsin D)
- DAXX (death domain associated protein)
- BAD (BCL2 associated agonist of cell death)
- CNIH1 (cornichon family member 1)
- CDH2 (cadherin 2)
- TIPARP (TCDD inducible poly(ADP-ribose) polymerase)
- IKBKB (inhibitor of nuclear factor kappa B kinase subunit beta)
- PTBP2 (polypyrimidine tract binding protein 2)
- RRN3 (RNA polymerase I transcription factor RRN3)
- AGGF1 (angiogenic factor with G-patch and FHA domains 1)
- FRMD8 (FERM domain containing 8)
- ABR (ABR activator of RhoGEF and GTPase)
